Organism: Homo sapiens
Source: Enrichr library Drug Perturbations from GEO
Set type: genes differentially expressed after treatment with a drug or compound
Resource: http://www.ncbi.nlm.nih.gov/geo/

Up-regulated or higher (335):
A4GALT, ABCB1, ACKR4, ACOT8, ACTG2, ADAT1, ADGRB1, AHR, AIRIM, AKAP17A, AMH, AMOTL2, ANKRD46, ANKRD53, APOBEC3B, ARL4C, ARMCX3, ASIC3, ASPA, ASPHD1, ATAD2B, ATM, ATOH1, ATR, AZI2,
B3GALT2, BARX1, BBS10, BCL2A1, BDNF, BEND5, BNC1, BRPF1, C10orf88, C17orf75, C1orf216, CABP2, CAD, CAPN15, CAV1, CAV2, CCL21, CCN1, CCN2, CCNB1, CCNL1, CD79B, CDC42EP3, CDK6, CENPBD2P,
CEP170, CEP83, CEPT1, CHAF1B, CHD1, CHIT1, CHKB-CPT1B, CITED2, CLCNKB, CLDN16, CLDN7, CLEC16A, CLEC3B, CLIC3, CLK1, CLK2, CLK3, COG7, COL9A2, COLGALT2, COLQ, COMP, CSRNP2, CST6, CTRC,
CTSF, CYP2J2, DDN, DDX60, DENND1B, DGAT1, DGKQ, DGKZ, DKFZP586I1420, DKK1, DMTF1, DRC8, DTL, DUSP1, DUSP6, DYNC2I1, EDN2, EFHC1, EFNB2, EIF5B, ELP4, EPHA2, ETAA1, ETV2, ETV3,
F3, FAAP24, FABP5, FAM120C, FASTKD3, FAT2, FBXL14, FCGR1CP, FCHO1, FEM1C, FES, FGF3, FOXC1, FUT5, GADD45B, GALR2, GATA6, GBA3, GBP1, GBP2, GCGR, GDF1, GFOD1, GINS1, GIP,
GLRA2, GMIP, GOLGA6L5P, GOLGA8A, GPR37, GRAMD2B, GRAMD4, GRIN2D, GUCA2A, GZMM, H2AC18, H2AJ, H3C2, HAPLN2, HAUS7, HCN2, HCP5, HGFAC, HHEX, HIRA, HMGA2, HMGCR, HMHB1, HOXB2, HOXD12,
HS3ST3A1, HSPBAP1, IL15RA, IL36R, IL6, ILKAP, INCENP, INPP5E, INSIG1, IRGC, JMJD1C, JPH3, JRKL, KANK3, KCNA10, KCNJ18, KCNN2, KCTD12, KHDRBS3, KIF23, KIN, KMT5A, KRT16, KRT19, KRT23,
KRT33A, KRT8, LAG3, LDLR, LHX1, LIN37, LOC100272216, LOC100287387, LOC100506076, LOC100509558, LOC729164, LTB, LTB4R2, LTBP3, LTC4S, LYPLA1, MACIR, MAN2A1, MAP3K8, MAP4K2, MAP4K3, MAPKAPK5, MAST3, MATN2, MEGF6,
MELK, MIR22HG, MIR622, MIS12, MORC3, MRPL52, MSANTD2, MSLN, MSMO1, MT3, MTR, MTRF1, MUC2, MYC, MYH13, NABP1, NBEAL2, NCF1, NCS1, NFIC, NFKBIL1, NHERF1, NOL3, NOS3, NPIPB5,
NT5M, NTRK1, NUAK2, OBP2B, OR7E19P, OSBP2, OSM, OTUD7B, OXTR, PAK1IP1, PCBP3, PCNX4, PELI1, PGP, PHF14, PLAGL1, PLK2, POLD1, POLR1B, POU3F4, PPFIA2, PPP1R37, PPP2R3B, PRDM11, PRDM12,
PRM1, PRMT7, PSCA, PSD4, PTBP2, PTPRH, PTPRO, PTTG3P, PTX3, QPCT, RBM12, RCBTB1, RGCC, RHBDD3, RP2, RPL23AP32, RPP25, RUNX1-IT1, RWDD3, RYR1, SCHIP1, SCNN1B, SGCA, SGMS1, SHANK1,
SIRT1, SLC18A3, SLC19A2, SLC20A1, SLC25A10, SLC25A23, SLC2A6, SLC52A1, SLC6A11, SNHG20, SOAT1, SPDL1, SPRY2, ST3GAL1, ST7L, STAMBPL1, STK38L, SUCO, TARBP1, TBC1D2, TCL1B, TENM3, TENT4A, TEX30, TFF2,
TGM1, TH, TMA16, TMEM123, TNFAIP8, TNFSF4, TNNI2, TRAPPC13, TSNAX, TSSK2, TTF2, TUBG2, TVP23B, TXNL4B, TYROBP, UCN, USP20, VAV1, VGLL3, VIL1, WDR47, WNT2, WSB2, YRDC, ZBED8,
ZBTB48, ZNF107, ZNF215, ZNF281, ZNF324B, ZNF516, ZNF573, ZNF721, ZNF83, ZRSR2P1

Down-regulated or lower (265):
IRF8, SH3BP5, NXPE4, DDIT4, HRH1, DLEU1, TMEM39B, AGO3, GFRA1, ATF7, PRKAB1, TANC2, CCL25, SPX, UNC93B1, ANTXR1, CORO2B, SMO, CX3CR1, PDE1C, SLC22A14, STAT4, LOC650293, COX16, ZBTB5,
BTG2, SP4, FAM193A, KRT76, TMEM100, LGALS4, CBL, AR, AREL1, NHEJ1, MTNAP1, PHC1, RAB8B, CSPG4P2Y, OR2B6, SCAMP1, OAS2, HERPUD1, PGD, PPP1R15A, HSPB6, ITGA2, KCNA1, LRRC36, KLRK1,
SNIP1, SLC35E2A, CXCL9, DRICH1, COL4A4, SLC5A6, TP53, MYL5, CBLN1, ERVH-6, CDC37L1, BTBD2, STC2, TGIF1, ZHX2, STAT2, CCDC186, MPHOSPH8, SDAD1, NFKBIA, SLC8A1, TNFSF15, TRMT2B, KLF4, LPXN,
SLC17A7, KLF11, GPA33, ZSWIM8-AS1, IL6ST, ZBTB44, SETD5, CDKN1A, ERLIN1, ADORA2B, AVPI1, PCDHGA10, MDN1, MSL2, WASF2, CEBPB, ANKRD13C-DT, CCDC177, OTUB2, MEF2B, KRT75, EDEM3, HLX, GJB1, OR7E47P,
FEV, TBX4, MAGOH, EDNRA, HSPB7, GNMT, IFIT3, OSMR, IFI44L, CA14, HMOX1, SPIN1, CHRM2, KRTAP5-8, APOL6, CLIP4, FGL2, ANKFY1, ETNK2, LRCH3, TBC1D15, BPNT2, CLCF1, RNF216, PMF1,
CABYR, SCMH1, TSPO2, GRAP, LEPROTL1, ZNF552, ORMDL2, SLC3A2, H2BC12L, PALMD, ASH1L, FBXO40, KCNA2, KRT6A, MID1IP1, EXD2, GSR, LTA, ADA2, STX17, STBD1, OGFRL1, THAP10, SCYL2, FAM114A2,
ERF, EMP2, ID1, EDNRB, PLG, LONRF3, RPA2, ERCC8, TMEM230, SAYSD1, PSAT1, TSNAX-DISC1, ZWILCH, BRD2, NBPF20, UPK1B, PLEKHA6, ATG14, CTRL, IRS2, CARM1, USP6NL, TBX3, HTR1A, WASL,
IFT22, IL13RA2, PEG10, OSR2, ALG8, MRPS30, PPP1R3C, CNGA3, PTGS1, TRIB1, OR1G1, AGPS, GREM2, ZNF148, ATG10, IP6K2, FOXRED2, TESK2, BTG1, H4C3, NFIL3, ADSS2, TMEM242, DDIT3, GK,
KDM5D, MAZ, PSORS1C2, PNRC1, LPO, POLE3, PHKG2, CARMIL1, NRBF2, LRRC37A2, IRF2, PXN, REN, LIAS, NR1D1, ATF3, MMP3, SLC17A5, CACNG1, RAB5C, TOP1, RBM15, HSD17B2, IFIT2, C1orf105,
SLC7A5, KAT7, WT1-AS, JUN, ID2, LRBA, BNC2, ID3, UBE2W, BST1, BMP4, FRMPD4, DEPP1, HMGB3, CCL11, APH1B, TIMM50, MRPL2, CDH18, TRIB3, GPR12, TRIM21, EEF1AKMT3, OR7C2, NRN1,
GASK1B, RNF44, PRUNE1, LETM1, TIPARP, EDIL3, CHAC1, EML4, OGFOD1, PCDHGC3, SESN1, DHRS7B, GAREM1, TRIM16, SCN7A

Gene set: VANADIUM PENTOXIDE 14814 human GSE5339 sample 3554
Study: GSE5339
